TNPO2
Homo sapiens, Harmonizome dataset CM4AI KOLF21J CRISPRi Gene Perturbation Atlas

transportin 2.  (NCBI Entrez Gene Database, 30000)

Set type: gene perturbation
Association: gene-gene perturbation associations by differential expression of gene A following perturbation of gene B
Measurement: gene expression by RNA-seq

Increased expression (281):
HMX2, FOXP2, ZNF98, SRRM5, IGFBP5, OAS2, LCT, VSX2, LRIT3, S100G, MBOAT4, ZNF492, GALNT9, PRSS35, PTGFR, C6orf58, NPSR1, PSORS1C1, TMIGD3, KMO, IFIH1, NGEF, VSTM1, TMPRSS4, DEFB131B,
SPATA22, LOC124903233, TREH, ZNF221, CRISP1, PEAR1, ADTRP, OSR2, LMO1, OTUD6A, GLYATL1B, MANSC4, TBX15, AKT1, RXFP3, H2BC3, SLC46A2, GARIN1A, SPINK4, FABP1, FGL2, TNNI1, TNNI2, SYCP2, CNTNAP4,
ASB10, KCNMB1, TTLL8, CIMIP2B, SPATA31G1, LGR5, GNRHR, TMCO5A, ATOH7, TMC8, ETV7, PRDM1, CRH, TDRD9, TAL2, SPINT3, LYNX1, TRIM72, SLC39A4, RFPL2, AGA-DT, TRPV6, GNAT2, RPL3L, CENPI,
CLXN, MAGIX, TRIM31, TBX3, RNF113B, MIA, MYH13, AWAT1, ADGRG1, STYK1, ZNF638, IMPG2, PLB1, C7orf57, KHDC1L, FAM228A, OSTN, MOV10L1, GDF7, GDF9, STARD6, IL1R2, BLNK, PGA5, ABCC12,
TNFRSF19, STING1, NRN1, COL19A1, LOX, NDRG1, IL11RA, EQTN, SLC5A9, AKR7L, HTD2, TAS2R3, TMOD4, PCDHB13, ANO3, TLE6, MAP1LC3A, SLC1A7, ATP13A5, UNC5CL, ISM2, TAS2R31, MYH6, ROBO4, FUT3,
APOB, LRCOL1, TMEM132D, ARHGAP20, ERICH4, ERICH6, KCNS1, BTNL9, NANOGNB, OR10R2, CYP2A6, HP, S100Z, CMPK2, SCN3A, AOC3, SP100, CARD6, ALOX5AP, PRSS55, LSR, BARHL2, HSPB2, SLC40A1, SCML4,
GOLGA6D, AGAP2, TAGAP, HOXA7, CLEC1A, NKX6-1, MYADML2, GFY, SERPINB7, LMX1B, WNT4, GOLGA8K, NT5DC4, SVOP, OAZ3, LAIR1, MAGEB17, ALDH3B2, MAB21L2, SNX31, LMOD2, EMILIN1, KLK11, FBXL22, FSHR,
PDK4, MT1A, SULT1C2, IL37, GCSAML, HTR4, RTN4RL1, AOC1, GPD1, LRRC31, PITX2, RDH16, APOL1, TTC36, TGM1, ACRBP, SHISA3, SPDYE2B, MMP3, ST8SIA4, NOL11, QRFP, APOL6, LRRC38, OTOG,
GPR18, ABHD17C, RBP2, NME5, PAFAH1B1, CD47, TIMM44, MELK, TCEAL2, LSMEM1, SFMBT2, NEU1, FMNL2, BAHD1, FAM194C, HSD17B1, RP1L1, TSNARE1, FAM184B, USO1, RTL8C, BMP4, SWSAP1, DDI2, TMEM185B,
PTPDC1, FAIM, RNF170, PPP2R5C, EVI5, PELP1, POFUT2, KLHL28, PSMB8, PLLP, ACOT9, CENATAC, PIGV, BRD2, SLC2A13, EIF4E2, S1PR2, TAF12, FHDC1, ALG11, NCS1, TMED7, SH3BGR, UNC13A, RASGEF1B,
CDK2AP2, TOR1A, JAKMIP2, IFNGR2, PPM1M, FAM110B, RBKS, DDX39B, CCDC169, MARCHF11, RNF113A, PLPP5, NRSN2, CLCN4, ZRSR2, TRAM1, LRSAM1, ZNF532, KLHDC10, PUS3, EXOSC6, ALDH7A1, ZNF707, GTF2E2, FOCAD,
ZNHIT2, SLC18A2, DCUN1D3, ARFGAP3, FLNB, SRGAP3

Decreased expression (147):
- RBM34 (RNA binding motif protein 34)
- CDK15 (cyclin dependent kinase 15)
- FBXO6 (F-box protein 6)
- TRIM26 (tripartite motif containing 26)
- DUSP1 (dual specificity phosphatase 1)
- DESI2 (desumoylating isopeptidase 2)
- TMEM139 (transmembrane protein 139)
- OLFM3 (olfactomedin 3)
- CNBD2 (cyclic nucleotide binding domain containing 2)
- EBLN2 (endogenous Bornavirus like nucleoprotein 2)
- KIF2C (kinesin family member 2C)
- NOC2L (NOC2 like nucleolar associated transcriptional repressor)
- TXNDC17 (thioredoxin domain containing 17)
- ITPA (inosine triphosphatase)
- METTL24 (methyltransferase like 24)
- CNTNAP3B (contactin associated protein family member 3B)
- MRPL13 (mitochondrial ribosomal protein L13)
- LNP1 (leukemia NUP98 fusion partner 1)
- C7orf25 (chromosome 7 open reading frame 25)
- ZNF284 (zinc finger protein 284)
- PPP2R5B (protein phosphatase 2 regulatory subunit B'beta)
- PNMA8B (PNMA family member 8B)
- RGS7BP (regulator of G protein signaling 7 binding protein)
- FAM163B (family with sequence similarity 163 member B)
- MAP7D2 (MAP7 domain containing 2)
- MOB3C (MOB kinase activator 3C)
- TMEM106C (transmembrane protein 106C)
- NOC3L (NOC3 like DNA replication regulator)
- TMPRSS11F (transmembrane serine protease 11F)
- TCEAL1 (transcription elongation factor A like 1)
- UPP2 (uridine phosphorylase 2)
- SCARA5 (scavenger receptor class A member 5)
- TMEM184A (transmembrane protein 184A)
- GOLGA6L4 (golgin A6 family like 4)
- KCNK10 (potassium two pore domain channel subfamily K member 10)
- MEIOB (meiosis specific with OB-fold)
- RNF6 (ring finger protein 6)
- SERPINE3 (serpin family E member 3)
- NAGS (N-acetylglutamate synthase)
- FLI1 (Fli-1 proto-oncogene, ETS transcription factor)
- MAP1LC3C (microtubule associated protein 1 light chain 3 gamma)
- WDR55 (WD repeat domain 55)
- FAM178B (family with sequence similarity 178 member B)
- NALCN (sodium leak channel, non-selective)
- CIMAP2 (ciliary microtubule associated protein 2)
- C1QTNF2 (C1q and TNF related 2)
- SCG2 (secretogranin II)
- C1QTNF3 (C1q and TNF related 3)
- STAB2 (stabilin 2)
- BMX (BMX non-receptor tyrosine kinase)
- LEKR1 (leucine, glutamate and lysine rich 1)
- PROZ (protein Z, vitamin K dependent plasma glycoprotein)
- ACSL6 (acyl-CoA synthetase long chain family member 6)
- LMNTD2 (lamin tail domain containing 2)
- THEM6 (thioesterase superfamily member 6)
- TEX19 (testis expressed 19)
- SPTBN5 (spectrin beta, non-erythrocytic 5)
- MAP6 (microtubule associated protein 6)
- HSF5 (heat shock transcription factor 5)
- WDR72 (WD repeat domain 72)
- CYP2B6 (cytochrome P450 family 2 subfamily B member 6)
- DYNAP (dynactin associated protein)
- FNDC1 (fibronectin type III domain containing 1)
- B4GAT1-DT (B4GAT1 divergent transcript)
- PITPNB (phosphatidylinositol transfer protein beta)
- GANC (glucosidase alpha, neutral C)
- IGFLR1 (IGF like family receptor 1)
- RMI1 (RecQ mediated genome instability 1)
- PLEC (plectin)
- NECTIN2 (nectin cell adhesion molecule 2)
- C2 (complement C2)
- CAPN12 (calpain 12)
- CBX7 (chromobox 7)
- TIGD5 (tigger transposable element derived 5)
- MRPS18B (mitochondrial ribosomal protein S18B)
- ST6GALNAC4 (ST6 N-acetylgalactosaminide alpha-2,6-sialyltransferase 4)
- PCMTD2 (protein-L-isoaspartate (D-aspartate) O-methyltransferase domain containing 2)
- PLEKHG1 (pleckstrin homology and RhoGEF domain containing G1)
- LMBRD2 (LMBR1 domain containing 2)
- PAGR1 (PAXIP1 associated glutamate rich protein 1)
- MED9 (mediator complex subunit 9)
- METAP1 (methionyl aminopeptidase 1)
- TTYH3 (tweety family member 3)
- EPHB1 (EPH receptor B1)
- RSL24D1 (ribosomal L24 domain containing 1)
- EGR1 (early growth response 1)
- LXN (latexin)
- PCDHB3 (protocadherin beta 3)
- OTUB2 (OTU deubiquitinase, ubiquitin aldehyde binding 2)
- APOBEC3B (apolipoprotein B mRNA editing enzyme catalytic subunit 3B)
- EMC6 (ER membrane protein complex subunit 6)
- LETM2 (leucine zipper and EF-hand containing transmembrane protein 2)
- IFTAP (intraflagellar transport associated protein)
- PIGM (phosphatidylinositol glycan anchor biosynthesis class M)
- ARHGAP28 (Rho GTPase activating protein 28)
- EIF4EBP3 (eukaryotic translation initiation factor 4E binding protein 3)
- IRF1 (interferon regulatory factor 1)
- CHAF1A (chromatin assembly factor 1 subunit A)
- CETN3 (centrin 3)
- PLTP (phospholipid transfer protein)
- DNAJB11 (DnaJ heat shock protein family (Hsp40) member B11)
- MAP3K14 (mitogen-activated protein kinase kinase kinase 14)
- PHOSPHO2-KLHL23 (PHOSPHO2-KLHL23 readthrough)
- TAGLN (transgelin)
- IP6K2 (inositol hexakisphosphate kinase 2)
- DRAP1 (DR1 associated protein 1)
- MUC4 (mucin 4, cell surface associated)
- P2RY12 (purinergic receptor P2Y12)
- PCDHA5 (protocadherin alpha 5)
- BCL6B (BCL6B transcription repressor)
- STAT5A (signal transducer and activator of transcription 5A)
- MTCH2 (mitochondrial carrier 2)
- BCL2L2 (BCL2 like 2)
- INPP4A (inositol polyphosphate-4-phosphatase type I A)
- UBE4A (ubiquitination factor E4A)
- FOXO3B (forkhead box O3B)
- DPH3 (diphthamide biosynthesis 3)
- TBC1D23 (TBC1 domain family member 23)
- ANKH (ANKH inorganic pyrophosphate transport regulator)
- GALNT3 (polypeptide N-acetylgalactosaminyltransferase 3)
- CDCA7 (cell division cycle associated 7)
- MAF (MAF bZIP transcription factor)
- GPALPP1 (GPALPP motifs containing 1)
- CELF1 (CUGBP Elav-like family member 1)
- ERC2 (ELKS/RAB6-interacting/CAST family member 2)
- ADISSP (adipose secreted signaling protein)
- AP4B1 (adaptor related protein complex 4 subunit beta 1)
- QTRT2 (queuine tRNA-ribosyltransferase accessory subunit 2)
- ACTL6B (actin like 6B)
- PCDHB16 (protocadherin beta 16)
- CORO1A (coronin 1A)
- CCDC124 (coiled-coil domain containing 124)
- UCMA (upper zone of growth plate and cartilage matrix associated)
- CUTA (cutA divalent cation tolerance homolog)
- H2BC8 (H2B clustered histone 8)
- NUP42 (nucleoporin 42)
- ENOPH1 (enolase-phosphatase 1)
- PHYH (phytanoyl-CoA 2-hydroxylase)
- SKA1 (spindle and kinetochore associated complex subunit 1)
- PDE12 (phosphodiesterase 12)
- ATP7B (ATPase copper transporting beta)
- ZNF521 (zinc finger protein 521)
- FRS2 (fibroblast growth factor receptor substrate 2)
- FSIP2 (fibrous sheath interacting protein 2)
- CTNNA1 (catenin alpha 1)
- ZSCAN26 (zinc finger and SCAN domain containing 26)
- PHF21A (PHD finger protein 21A)
